Organism: Mus musculus
Source: Enrichr
Each entry lists gene signatures collected for Huntington's disease research.

Ecel1, Fmo2, Oxtr, Gpr149, Apoc1 (AR-ATXN3 Shared Co-Expressed Genes In HD-associated Brain Region PMID29249939)
Syt10, Adgrv1, Hacl1, Nts, Msantd1, Slc22a5 (BAC HD Down-Regulated Genes In Standard Environment GSE107259)
Pold1, Lig1, Hmgb1, Fen1, Polb, Pole, Pcna (Base Excision Repair Step 3B: Long-Patch DNA Re-synthesis And Ligation CHDI110)
Ntrk1, Gria2, Jund, App, Actg1, Snca, Actb, Gria1 (CA3 Overexpressed Genes Compared To CA1 Ginsberg PMID15861457)
Slc12a5, Ep300, Ubb, Ubc, Kcnj5 (Cas9 Binding Sites Enriched In Untreated Vs dCas9-Tet1/sgRNA Infected iPSCs GSE102655)
Pycard, Il18, Gadd45gip1, Tymp, Txnip, Nlrp3, Il15 (Classical Priming Pathway Genes Down-Regulated In Old Vs Young Microglia PMID24162652)
Birc3, Cxcl10, Il1b, Ptgs2, Nampt, Tnf, Ripk2, Cxcl9 (Classical Priming Pathway Genes Up-Regulated In Old Vs Young Microglia PMID24162652)
Creb1, Crtc1, Bdnf, Parp1, Apex1, Sirt1 (DNA Damage Repair: Cell Survival CHDI110)
Junb, Abhd1, Egr3, Htt, Fosb, Nr4a2, Arc (Differentially Expressed Genes In Gastrocnemius Of HD Q175 Mice PMID26900923)
Slc25a41, Pax3, Perm1, Lgals6, Pin1rt1 (Differentially Expressed Genes In Striatum Of Pin1 KO HdhQ111 Mice GSE64478)
Calhm1, Kctd19, H2ac4, Lgals6, Lep, Pin1rt1, Erich5, Rfx6 (Differentially Expressed Genes In Striatum Of Pin1 KO HdhQ7 Mice GSE64478)
Tigd2, Gng2, Endod1, Tra2a, Rps17, Phip (Differentially Expressed Insoluble Proteins In Hippocampus Of 5 Wk R6/2 Mice PXD004973)
Eno2, Prdx3, Stmn1, Hspa9, Pdhb, Dlat, Park7, Idh3a (Differentially Expressed Proteins In Cerebral Cortex Of YAC128 Vs WT Mice PMID30902619)
Cryab, Enpp6, Htt, Dnajb1, Lrch2, Usp11 (Differentially Expressed Proteins In Cortex Of 6 Mon HD Q175 Mice Vs Q20 PXD005485)
Scube2, Rasl11a, Tek, Hif3a, Eln (Down-regulated Genes In HdhQ111 Mice Treated With Htt ASOs Vs Control GSE97101)
Pdxdc1, Hltf, Tent2, Diaph3, Steap2, Galc (Down-regulated Genes In SMN-C3 Treated SMA Fibroblasts GSE62540)
Kcnh2, Tex22, Asb18, Kcnh3, Wdr27, Kcnu1 (Down-regulated Genes In Blood From The 75 Wk Vs 40 Wk WT Mice GSE108069)
Il33, Kcnk13, Tspan2, Qdpr, Aspa, Slc1a2, Glul, Erbin (Down-regulated Genes In Brain Stem From The 75 Wk MJD84.2 Mice GSE107958)
Il33, Klk6, Agt, Sgk1 (Down-regulated Genes In Cerebellar Nuclei Of ATXN3-dupKI HOM Mice GSE117605)
Cyb5r3, Gpr17, Fxn, Rab31, Tnc (Down-regulated Genes In Cerebellum Of Dox Treated FRDAkd Mice After 4 Wk Rescue Vs WT Mice GSE98790)
Hspa1a, Dkk3, Flt1, Eln, Ly86 (Down-regulated Genes In Dorsal Root Ganglia Of Dox Treated FRDAkd Mice After 4 Wk Rescue GSE98790)
Rusc2, Ss18l1, Tollip, LTO1, Pfkl, Rab31, Epas1 (Down-regulated Genes In Dorsal Root Ganglia Of Dox Treated FRDAkd Mice At 12 Wk GSE98790)
Pfkl, LTO1, Wt1, Ctnnal1, Epas1 (Down-regulated Genes In Dorsal Root Ganglia Of Dox Treated FRDAkd Vs WT Mice At 12 Wk GSE98790)
Cntfr, Bmp7, LTO1, Snx4, Pfkl, Epas1 (Down-regulated Genes In Dorsal Root Ganglia Of Dox Treated FRDAkd Vs WT Mice At 20 Wk GSE98790)
Junb, Egr3, Htt, Fosb, Nr4a2, Arc (Down-regulated Genes In Gastrocnemius Of HD Q175 Mice PMID26900923)
Cpne9, Lamp5, Susd2, Plk5, Ddit4l (Down-regulated Genes In Prefrontal Cortex Of N171-82Q Mice GSE107613)
Acss1, Gng7, Pip5k1b, Brk1, Eri3, Neo1, Mrc2 (Down-regulated Insoluble Proteins In Cerebellum Of 12 Wk R6/2 Mice PXD004973)
Tigd2, Endod1, Tra2a, Rps17, Phip (Down-regulated Insoluble Proteins In Hippocampus Of 5 Wk R6/2 Mice PXD004973)
Rasgrp2, Sstr2, Paqr9, Dnajc8, Pak6, Dok6, Dok5, Pde8a (Down-regulated Insoluble Proteins In Striatum Of 8 Wk R6/2 Mice PXD004973)
Camk4, Cdk19, Htt, Tcerg1, Nab2, Grm4, Kmt2d, Etnppl (Down-regulated Proteins In Cerebellum Of 6 Mon HD Q175 Mice Vs Q20 PXD005526)
Ppp5c, Aldh1l2, Aldh1l1, Rbbp9, Ptma (Down-regulated Proteins In Cerebrospinal Fluid Of 12 Wk R6/2 Mice PXD004973)
Mllt3, Bcl2l11, Tuba8, Fmn2 (Expression In MPI 118Q Knock-In Spinocerebellar Ataxia Type 6 Mice Vs WT Mice GSE61908)
Aldh2, P2rx7, Fbxw8, Adam1a, Ubc, P2rx4, Msi1 (Expression In Brain Stem Of Atxn2 Knock-In Spinocerebellar Ataxia 2 Mice GSE39640)
P2rx7, Fbxw8, Adam1a, Ubc, P2rx4, Nipsnap2, Caln1 (Expression In Cerebellum Of Atxn2 Knock-In Spinocerebellar Ataxia 2 Mice GSE39640)
Col4a2, Evi2, Map2k5 (FOXP1 Down-Regulated Genes In Striatum Of WT Mice GSE104990)
Phox2a, Crabp2, Foxp2, Col4a2 (FOXP1 Regulated Genes In Striatum Of BACHD Mice GSE104990)
Pigz, Cyb5r3, Cabp2, Gpr17, Fxn, Rab31, Tnc (Genes Changed In Cerebellum Of Dox Treated FRDAkd Mice After 4 Wk Rescue Vs WT Mice GSE98790)
Il33, Rnf43, Enpp6, Chdh (Genes Changed In Cortex From The 75 Wk MJD84.2 Mice GSE107958)
Gpnmb, Hspa1a, Flt1, Dkk3, Eln, Snrnp35, Emid1, Ly86 (Genes Changed In Dorsal Root Ganglia Of Dox Treated FRDAkd Mice After 4 Wk Rescue GSE98790)
Tbxas1, Ctnnal1, LTO1, Wt1, Pfkl, Emid1, Epas1 (Genes Changed In Dorsal Root Ganglia Of Dox Treated FRDAkd Vs WT Mice At 12 Wk GSE98790)

Collection: HDSigDB Mouse 2021
